# LJP005 HS578T 3H-AS-601245-10

Organism: Homo sapiens
Source: Enrichr library LINCS L1000 Chem Pert
Set type: genes differentially expressed after treatment with a drug or compound
Resource: https://clue.io/

Up-regulated or higher (54):
- DMD (dystrophin)
- PCP4 (Purkinje cell protein 4)
- ALDH2 (aldehyde dehydrogenase 2 family member)
- ASRGL1 (asparaginase and isoaspartyl peptidase 1)
- HMGA1 (high mobility group AT-hook 1)
- CHI3L1 (chitinase 3 like 1)
- TSPAN8 (tetraspanin 8)
- CP (ceruloplasmin)
- MEIS1 (Meis homeobox 1)
- CTDSPL (CTD small phosphatase like)
- BLNK (B cell linker)
- ITPR1 (inositol 1,4,5-trisphosphate receptor type 1)
- TNFSF10 (TNF superfamily member 10)
- GUSBP3 (GUSB pseudogene 3)
- PTGS1 (prostaglandin-endoperoxide synthase 1)
- PTGDS (prostaglandin D2 synthase)
- DSG2 (desmoglein 2)
- SCGB1A1 (secretoglobin family 1A member 1)
- SEL1L3 (SEL1L family member 3)
- ITM2A (integral membrane protein 2A)
- SLC15A2 (solute carrier family 15 member 2)
- TFPI2 (tissue factor pathway inhibitor 2)
- CFB (complement factor B)
- PRKCQ (protein kinase C theta)
- CFH (complement factor H)
- ALDH1A1 (aldehyde dehydrogenase 1 family member A1)
- RFX5 (regulatory factor X5)
- PRKAR2B (protein kinase cAMP-dependent type II regulatory subunit beta)
- AGL (amylo-alpha-1,6-glucosidase and 4-alpha-glucanotransferase)
- ABCC4 (ATP binding cassette subfamily C member 4 (PEL blood group))
- TMT1A (thiol methyltransferase 1A)
- WASF3 (WASP family member 3)
- XIST (X inactive specific transcript)
- ANKRD36B (ankyrin repeat domain 36B)
- PADI2 (peptidyl arginine deiminase 2)
- VNN1 (vanin 1)
- CLU (clusterin)
- STEAP1 (STEAP family member 1)
- NGRN (neugrin, neurite outgrowth associated)
- RUBCNL (rubicon like autophagy enhancer)
- RAMP1 (receptor activity modifying protein 1)
- IGFBP2 (insulin like growth factor binding protein 2)
- TPD52L1 (TPD52 like 1)
- PEX11A (peroxisomal biogenesis factor 11 alpha)
- RAB4A (RAB4A, member RAS oncogene family)
- SELENOW (selenoprotein W)
- C3 (complement C3)
- RBP1 (retinol binding protein 1)
- SULT1C2 (sulfotransferase family 1C member 2)
- LTA4H (leukotriene A4 hydrolase)
- EIF5A (eukaryotic translation initiation factor 5A)
- MAOA (monoamine oxidase A)
- TESC (tescalcin)
- SKIC2 (SKI2 subunit of superkiller complex)

Down-regulated or lower (82):
- MAT2A (methionine adenosyltransferase 2A)
- NFKBIA (NFKB inhibitor alpha)
- NUP62 (nucleoporin 62)
- MKNK2 (MAPK interacting serine/threonine kinase 2)
- CDC25A (cell division cycle 25A)
- MYC (MYC proto-oncogene, bHLH transcription factor)
- DNAJB1 (DnaJ heat shock protein family (Hsp40) member B1)
- IGHD (immunoglobulin heavy constant delta)
- HOXA1 (homeobox A1)
- FABP4 (fatty acid binding protein 4)
- TFAP2A (transcription factor AP-2 alpha)
- IER5 (immediate early response 5)
- TFF3 (trefoil factor 3)
- SOX4 (SRY-box transcription factor 4)
- TSC22D2 (TSC22 domain family member 2)
- KLF11 (KLF transcription factor 11)
- KRT6B (keratin 6B)
- TGIF1 (TGFB induced factor homeobox 1)
- INSIG1 (insulin induced gene 1)
- TM4SF1 (transmembrane 4 L six family member 1)
- JUN (Jun proto-oncogene, AP-1 transcription factor subunit)
- HSPA1A (heat shock protein family A (Hsp70) member 1A)
- GATA6 (GATA binding protein 6)
- HMOX1 (heme oxygenase 1)
- CDKN1B (cyclin dependent kinase inhibitor 1B)
- SPHK1 (sphingosine kinase 1)
- TACSTD2 (tumor associated calcium signal transducer 2)
- AURKA (aurora kinase A)
- HES1 (hes family bHLH transcription factor 1)
- IGKV4-1 (immunoglobulin kappa variable 4-1)
- RAD51C (RAD51 paralog C)
- CH25H (cholesterol 25-hydroxylase)
- IGLJ3 (immunoglobulin lambda joining 3)
- IGL (immunoglobulin lambda locus)
- XBP1 (X-box binding protein 1)
- GADD45B (growth arrest and DNA damage inducible beta)
- MCL1 (MCL1 apoptosis regulator, BCL2 family member)
- FOXD1 (forkhead box D1)
- CITED2 (Cbp/p300 interacting transactivator with ED-rich tail 2)
- ID2 (inhibitor of DNA binding 2)
- PTX3 (pentraxin 3)
- S100A10 (S100 calcium binding protein A10)
- IER2 (immediate early response 2)
- SUV39H1 (SUV39H1 histone lysine methyltransferase)
- SCGB2A2 (secretoglobin family 2A member 2)
- DDIT4 (DNA damage inducible transcript 4)
- TENT5A (terminal nucleotidyltransferase 5A)
- LDLR (low density lipoprotein receptor)
- RRS1 (regulator of ribosome synthesis 1)
- FOSL1 (FOS like 1, AP-1 transcription factor subunit)
- VEGFA (vascular endothelial growth factor A)
- CEBPB (CCAAT enhancer binding protein beta)
- KLF6 (KLF transcription factor 6)
- PROM1 (prominin 1)
- PFKP (phosphofructokinase, platelet)
- ID1 (inhibitor of DNA binding 1)
- CBR3 (carbonyl reductase 3)
- RAP2B (RAP2B, member of RAS oncogene family)
- TIPARP (TCDD inducible poly(ADP-ribose) polymerase)
- ADM (adrenomedullin)
- ZFP36L2 (ZFP36 like 2 zinc finger CCCH-type)
- HMGCS1 (3-hydroxy-3-methylglutaryl-CoA synthase 1)
- IGHM (immunoglobulin heavy constant mu)
- DHRS2 (dehydrogenase/reductase 2)
- ID3 (inhibitor of DNA binding 3)
- JMJD6 (jumonji domain containing 6, arginine demethylase and lysine hydroxylase)
- GPRC5A (G protein-coupled receptor class C group 5 member A)
- BAMBI (BMP and activin membrane bound inhibitor)
- MAFF (MAF bZIP transcription factor F)
- PAPSS2 (3'-phosphoadenosine 5'-phosphosulfate synthase 2)
- HILPDA (hypoxia inducible lipid droplet associated)
- IER3 (immediate early response 3)
- CDCA4 (cell division cycle associated 4)
- TCN1 (transcobalamin 1)
- KDM3A (lysine demethylase 3A)
- AHNAK (AHNAK nucleoprotein)
- HOXA5 (homeobox A5)
- CCNE2 (cyclin E2)
- IGKV1-5 (immunoglobulin kappa variable 1-5)
- JUNB (JunB proto-oncogene, AP-1 transcription factor subunit)
- BAG3 (BAG cochaperone 3)
- ARL4C (ARF like GTPase 4C)
